Set: Human CD4+Tlyphocytes 40 years vs 52 years GSE62373 aging:177
Species: Homo sapiens
Database: Enrichr library Aging Perturbations from GEO
Study: GSE62373
Set type: genes differentially expressed between older and younger samples
Resource: http://www.ncbi.nlm.nih.gov/geo/

Up-regulated or higher (241):
KRTAP9-3, FAM163A, HNRNPA3P1, LGALS3BP, CXCL2, ARHGEF15, FGFBP2, DUSP4, ESPL1, RPS10, MYO1G, KISS1R, PLCH2, IL2RB, IFI27L2, ICOS, RGS16, RHOH, MMP3, PGRMC2, ICAM3, M1AP, RPL13AP20, RPS14, GADD45B,
RPL18A, B2M, RPL30, THOC2, MUCL3, RPL27A, FRMPD3, JUNB, IGF2BP1, PRELID3B, SIPA1L3, PLD2, RPL31, DUSP5, DDX43, RABAC1, ZFP36, LOC101929239, CCR4, DIPK1A, NUDT13, RP1L1, TIMM10, RNA28S5, CSRNP1,
RPS12, ZNF699, ITM2A, CELSR1, GZMK, DCAF16, PLEKHF1, MIEN1, ATF7, RPS28, RN7SL1, IRF1, CD3E, CLECL1, STS, ROM1, ADTRP, RGMA, CDHR4, CRYL1, SLC7A5, P2RY8, DPYSL4, CD52, TEX30,
SAMD7, OR6N2, HSPA1B, TNS1, OR2W3, RHOG, TNFAIP3, DUSP2, ACTN4, CCL5, CPSF1, OR52D1, CST7, GNLY, PRR23E, PSORS1C1, RPS19, ORMDL3, RPL35, RPL13AP6, KRT1, EVL, PTPRCAP, SOCS1, SLC3A2,
NUDT17, TEDDM1, NFS1, ZNF683, FHIT, RPS3A, LMNA, CIB1, PLA2G3, SPOCK2, KCTD21, LOC102467079, JUN, STOM, TNF, RPS27, YWHAZ, LRRC32, MRPL53, CNFN, RPS11, HNRNPA1P10, SCGB1C1, ECSIT, SLC35D2,
CCR10, GK2, EXOG, SLC2A14, THBD, PHLDA1, IDO2, CCL7, EGR1, RAB6B, NEFL, H2BC11, USP10, RPS20, SIGLEC8, USH1G, PPP1R14D, TPT1, CXCR4, CTSW, SBDSP1, TMEM207, PADI1, PXN, ZFP36L2,
DUOXA1, PINK1, PLAAT4, PAX9, CRHR1, TUBA4A, DCST1, TRIM49, IFITM1, RGS1, PLK3, CLSTN2, SYT11, BTG2, SCGB3A1, VPS28, RBPJL, RPS2, C6orf15, RPS26, DDIT4, RPS16, TXNIP, FMO2, RPS27A,
RPS23, CXCR3, UBB, CALHM1, RPS26P11, ARHGDIA, TNKS2, MROH2B, NSMCE3, CD5, PRR15L, LGALS12, MED25, SLC2A3, PMAIP1, TFE3, PIGX, CD70, ADCY2, HLA-DQB1, CFL1, WNT3, RPS18, LINC02817, COTL1,
IGFBP3, FAM197Y2, HEXIM1, RPL36AL, SYT3, CRISP2, ZNF317, LOC101928714, RPL10A, WASH7P, SPTAN1, NAT14, RPL13A, RNF166, RPL13AP3, DNAJB1, HAP1, RPL11, RPLP1, SIAH2, ABHD14B, RPLP2, RACK1, GNA14, GPR119,
PI16, TRIM16L, VSX2, NSG2, SERTAD1, MSI1, CHPT1, C11orf24, DNAJC5G, GZMH, TPSG1, DVL2, MED16, PLEKHN1, ADAMTS4, PASK

Down-regulated or lower (359):
ABCA1, ABHD3, ABHD5, ABT1, ACKR3, ACSL1, AGPAT4, AIF1, AIRIM, ALDH1A1, ALDH2, ALDH5A1, ALG5, ALG6, ALS2, AMT, ANAPC16, ANPEP, APBA2, AQP9, ARHGEF10, ARID3A, ARRDC4, ASTE1, ATF6,
ATP6V1A, AZI2, B4GALT5, BASP1, BBS2, BEX3, BIN3, BORCS5, BRD7P3, BRWD3, C18orf32, C4orf33, C5AR1, CALHM6, CATSPER1, CBR4, CCDC43, CCNB2, CCT8, CD14, CD163, CD302, CD33, CD38, CD55,
CD93, CDC23, CEBPA, CEBPD, CELA1, CEMIP2, CENPK, CEP20, CEP290, CEP85L, CFP, CHMP7, CHST13, CHST15, CLEC4A, CLK4, COA5, CPVL, CREBZF, CRISPLD2, CROT, CRYBB2, CRYZ, CSF1R, CST3,
CSTA, CTSZ, CYBB, CYP1B1, CYP27A1, DCAF12, DCAF4, DDX17, DESI2, DHX32, DHX38, DNAAF10, DNAJC14, DORIP1, DSTYK, DUSP16, EAF2, EBLN2, EDAR, EDRF1, EEIG2, EFHC2, EID2, EMILIN2, ENOSF1,
EPB41L3, EPHX2, EPS15, ETS2, EXOSC8, F13A1, FAM117B, FAM162A, FAR1, FBP1, FCER1G, FCGR2A, FEZ2, FGL2, FHIP2A, FLVCR2, FOLR3, FPR1, FUZ, GCA, GFM1, GK5, GOLGA8A, GPCPD1, GPR160,
GSTM2, GSTM3, GTF2H4, GTF2H5, GTF3C3, GZMB, H2BC3, HBEGF, HCK, HHEX, HK3, HKDC1, HLA-DMB, HLA-DPB1, HLA-DRB1, HLA-DRB3, HMOX1, HOMER3, HPCAL4, HPSE, HSDL2, IER3, IER3IP1, IFITM3, IFNGR1,
IFNGR2, IL13RA1, ING2, INTS2, INTS8, IPO11, IRAK3, IRF8, ITGA4, ITIH3, ITIH4, IVNS1ABP, JKAMP, KCTD10, KCTD12, KHDC4, KLHL2, KLHL20, KLHL24, KPNA5, KRT72, KRT73, KYNU, LAG3, LAIR2,
LGALS2, LIAT1, LILRA2, LMO2, LRRN3, LTB4R, LUC7L3, LY86, LY96, LYN, LZTFL1, MANBA, MAP3K8, MARCKS, MCEMP1, MCOLN2, MEF2A, METTL3, MFF, MFSD1, MLEC, MNDA, MOK, MON2, MRPL51,
MS4A6A, MS4A7, MSANTD4, MSRB1, MT1E, MTMR11, MTSS1, MTX3, MXD1, MYB, MYOM1, MYOM2, NAAA, NAPSA, NAPSB, NASP, NCAPD2, NCBP1, NCF1C, NCF2, NEMP1, NFXL1, NKTR, NME4, NOD2,
NPL, NRGN, NSUN6, NTPCR, NUCB2, NUP214, OMA1, OSCAR, PADI4, PAQR3, PCF11, PDK4, PECAM1, PID1, PKN2, PLAAT3, PLBD1, PLCG2, PLOD1, PLXDC2, PNISR, POGLUT3, POLR2J, PPFIBP2, PPP4R3B,
PRAM1, PRKAB2, PRKCB, PRMT2, PSTPIP2, PTBP2, PTGDS, PTGS2, PTPN12, PYGL, RAB31, RAB32, RANBP10, RBM25, RBM26, RBM43, RBP7, RETN, RHOQ, RNASE2, RNF144B, RNF20, RNGTT, RPPH1, RRP12,
RSPH3, RTL6, S100A12, S100A8, S100A9, SAMD9L, SAP30, SCARNA9, SCPEP1, SDHAF3, SERPINE2, SIGLEC10, SIRPA, SLC25A29, SLC31A2, SLC35A1, SLC35A3, SLC39A10, SLC39A8, SLC49A4, SLC6A12, SMCO4, SMYD4, SNORA33, SNORD14A,
SNORD4A, SNORD73A, SNX4, SPDL1, SPG11, SPI1, SPON1, SRSF1, STXBP3, SULT1B1, SUSD1, SWAP70, TAPT1, TBC1D2B, TBXAS1, TCEA3, TCP11L2, TDRKH, TENT4A, TEX2, TGFBI, THBS1, TIMP2, TLR8, TMEM176A,
TMEM209, TMEM62, TNFAIP2, TNFRSF21, TNFSF13B, TOP2A, TRIT1, TRMT13, TTF2, TXNDC17, TYMS, TYROBP, UBA6, UBE4A, UPB1, USO1, USP9Y, UTS2, VCAN, VENTX, VSIR, WASHC4, WDR75, XPO1, YAE1,
YBX3, ZDHHC17, ZMYM4, ZNF467, ZNF518A, ZNF559, ZNF83, ZSCAN21, ZSWIM6
